Set: methyldopa-5272
Species: Homo sapiens
Database: Harmonizome dataset CMAP Signatures of Differentially Expressed Genes for Small Molecules
Set type: small molecule perturbation
Association: gene-small molecule associations by differential expression of gene following small molecule perturbation
Measurement: gene expression by microarray

Increased expression (100):
- SDC3 (syndecan 3)
- FKRP (fukutin related protein)
- MAN1A2 (mannosidase alpha class 1A member 2)
- GOLGA8A (golgin A8 family member A)
- IFT27 (intraflagellar transport 27)
- CCDC7 (coiled-coil domain containing 7)
- KANSL3 (KAT8 regulatory NSL complex subunit 3)
- NLGN1 (neuroligin 1)
- PADI3 (peptidyl arginine deiminase 3)
- SYNDIG1 (synapse differentiation inducing 1)
- BEX1 (brain expressed X-linked 1)
- CARD14 (caspase recruitment domain family member 14)
- ZNF37BP (zinc finger protein 37B, pseudogene)
- ANKH (ANKH inorganic pyrophosphate transport regulator)
- RGS10 (regulator of G protein signaling 10)
- ZNF551 (zinc finger protein 551)
- PTPRD (protein tyrosine phosphatase receptor type D)
- KCNK2 (potassium two pore domain channel subfamily K member 2)
- DYNC1LI2 (dynein cytoplasmic 1 light intermediate chain 2)
- SYN2 (synapsin II)
- HLCS (holocarboxylase synthetase)
- SULT1E1 (sulfotransferase family 1E member 1)
- RUNX1 (RUNX family transcription factor 1)
- DOCK5 (dedicator of cytokinesis 5)
- ITIH2 (inter-alpha-trypsin inhibitor heavy chain 2)
- GLYAT (glycine-N-acyltransferase)
- PKNOX2 (PBX/knotted 1 homeobox 2)
- BANK1 (B cell scaffold protein with ankyrin repeats 1)
- PML (PML nuclear body scaffold)
- SERPINF2 (serpin family F member 2)
- CA9 (carbonic anhydrase 9)
- CCL27 (C-C motif chemokine ligand 27)
- SEMA6D (semaphorin 6D)
- STK24 (serine/threonine kinase 24)
- APOM (apolipoprotein M)
- CXCL13 (C-X-C motif chemokine ligand 13)
- DOK4 (docking protein 4)
- XYLB (xylulokinase)
- ZNF440 (zinc finger protein 440)
- SERPINI1 (serpin family I member 1)
- CD6 (CD6 molecule)
- MYO15A (myosin XVA)
- CEACAM7 (CEA cell adhesion molecule 7)
- DTNB (dystrobrevin beta)
- SRGAP3 (SLIT-ROBO Rho GTPase activating protein 3)
- RAPGEF5 (Rap guanine nucleotide exchange factor 5)
- LOXL2 (lysyl oxidase like 2)
- UBXN1 (UBX domain protein 1)
- A2M (alpha-2-macroglobulin)
- PHLDA1 (pleckstrin homology like domain family A member 1)
- GAD2 (glutamate decarboxylase 2)
- CDK18 (cyclin dependent kinase 18)
- RGS12 (regulator of G protein signaling 12)
- ARID3B (AT-rich interaction domain 3B)
- ONECUT1 (one cut homeobox 1)
- ST3GAL4 (ST3 beta-galactoside alpha-2,3-sialyltransferase 4)
- CPA2 (carboxypeptidase A2)
- C10orf95 (chromosome 10 open reading frame 95)
- ZCCHC14 (zinc finger CCHC-type containing 14)
- MEF2D (myocyte enhancer factor 2D)
- ISG20L2 (interferon stimulated exonuclease gene 20 like 2)
- IGFBP3 (insulin like growth factor binding protein 3)
- SRCAP (Snf2 related CREBBP activator protein)
- CCDC28B (coiled-coil domain containing 28B)
- NOL12 (nucleolar protein 12)
- KCNA5 (potassium voltage-gated channel subfamily A member 5)
- ZNF44 (zinc finger protein 44)
- SERPINE1 (serpin family E member 1)
- PYY (peptide YY)
- SYT11 (synaptotagmin 11)
- TENT5C (terminal nucleotidyltransferase 5C)
- GNAT2 (G protein subunit alpha transducin 2)
- KCNMA1 (potassium calcium-activated channel subfamily M alpha 1)
- CD82 (CD82 molecule)
- SLC22A7 (solute carrier family 22 member 7)
- PFKFB2 (6-phosphofructo-2-kinase/fructose-2,6-biphosphatase 2)
- PPFIBP2 (PPFIB scaffold protein 2)
- CLPS (colipase)
- PRAMEF10 (PRAME family member 10)
- CLUH (CLUH binding protein of NUMT mRNA)
- DDX28 (DEAD-box helicase 28)
- NR4A2 (nuclear receptor subfamily 4 group A member 2)
- TMEM74B (transmembrane protein 74B)
- PER2 (period circadian regulator 2)
- GABARAPL1 (GABA type A receptor associated protein like 1)
- CLDN11 (claudin 11)
- COL1A2 (collagen type I alpha 2 chain)
- PLK3 (polo like kinase 3)
- HS3ST2 (heparan sulfate-glucosamine 3-sulfotransferase 2)
- ITGA3 (integrin subunit alpha 3)
- KHDRBS3 (KH RNA binding domain containing, signal transduction associated 3)
- SYNE3 (spectrin repeat containing nuclear envelope family member 3)
- CT62 (cancer/testis associated 62)
- WNT10B (Wnt family member 10B)
- FGF18 (fibroblast growth factor 18)
- TASL (TLR adaptor interacting with endolysosomal SLC15A4)
- HRH2 (histamine receptor H2)
- SCNN1A (sodium channel epithelial 1 subunit alpha)
- MMP25 (matrix metallopeptidase 25)
- TLR4 (toll like receptor 4)

Decreased expression (98):
- FGD1 (FYVE, RhoGEF and PH domain containing 1)
- LMCD1 (LIM and cysteine rich domains 1)
- SLIT2 (slit guidance ligand 2)
- RNF121 (ring finger protein 121)
- GNG4 (G protein subunit gamma 4)
- OVOL1 (ovo like transcriptional repressor 1)
- MAP6D1 (MAP6 domain containing 1)
- DRD1 (dopamine receptor D1)
- OSGIN1 (oxidative stress induced growth inhibitor 1)
- ADAM15 (ADAM metallopeptidase domain 15)
- TSGA10 (testis specific 10)
- GFPT2 (glutamine--fructose-6-phosphate transaminase 2)
- KIF5A (kinesin family member 5A)
- CORT (cortistatin)
- MTA2 (metastasis associated 1 family member 2)
- ALS2CL (ALS2 C-terminal like)
- SMPD2 (sphingomyelin phosphodiesterase 2)
- PLA2G10 (phospholipase A2 group X)
- TLE5 (TLE family member 5, transcriptional modulator)
- COPZ2 (coat protein complex I subunit zeta 2)
- RGS2 (regulator of G protein signaling 2)
- H1-3 (H1.3 linker histone, cluster member)
- IFI27 (interferon alpha inducible protein 27)
- GAMT (guanidinoacetate N-methyltransferase)
- VPS9D1 (VPS9 domain containing 1)
- IL22 (interleukin 22)
- ADAP2 (ArfGAP with dual PH domains 2)
- GRB7 (growth factor receptor bound protein 7)
- ZNF34 (zinc finger protein 34)
- BMP15 (bone morphogenetic protein 15)
- NT5E (5'-nucleotidase ecto)
- CLSPN (claspin)
- PHEX (phosphate regulating endopeptidase X-linked)
- ERN2 (endoplasmic reticulum to nucleus signaling 2)
- MTCP1 (mature T cell proliferation 1)
- DSCAM (DS cell adhesion molecule)
- PLEKHA2 (pleckstrin homology domain containing A2)
- STBD1 (starch binding domain 1)
- VIPR1 (vasoactive intestinal peptide receptor 1)
- ATP8B2 (ATPase phospholipid transporting 8B2)
- N4BP3 (NEDD4 binding protein 3)
- TMEM158 (transmembrane protein 158)
- IFT54 (intraflagellar transport 54)
- TCTN2 (tectonic family member 2)
- SIX1 (SIX homeobox 1)
- CATSPERZ (catsper channel auxiliary subunit zeta)
- PIPOX (pipecolic acid and sarcosine oxidase)
- RIGI (RNA sensor RIG-I)
- PLEKHB1 (pleckstrin homology domain containing B1)
- SLPI (secretory leukocyte peptidase inhibitor)
- IL4R (interleukin 4 receptor)
- RAB36 (RAB36, member RAS oncogene family)
- TFF2 (trefoil factor 2)
- HOXC8 (homeobox C8)
- CRY2 (cryptochrome circadian regulator 2)
- CHRM3 (cholinergic receptor muscarinic 3)
- NPM3 (nucleophosmin/nucleoplasmin 3)
- PARPBP (PARP1 binding protein)
- CLUHP3 (CLUH pseudogene 3)
- ARHGEF17 (Rho guanine nucleotide exchange factor 17)
- ADAM2 (ADAM metallopeptidase domain 2)
- S100A7 (S100 calcium binding protein A7)
- IRF1 (interferon regulatory factor 1)
- MYO1F (myosin IF)
- TAB1 (TGF-beta activated kinase 1 (MAP3K7) binding protein 1)
- ZNF750 (zinc finger protein 750)
- TMEM242 (transmembrane protein 242)
- NOS1AP (nitric oxide synthase 1 adaptor protein)
- ACBD4 (acyl-CoA binding domain containing 4)
- ODAD2 (outer dynein arm docking complex subunit 2)
- LOC729164
- FGF13 (fibroblast growth factor 13)
- GUCY1A2 (guanylate cyclase 1 soluble subunit alpha 2)
- ABHD17B (abhydrolase domain containing 17B, depalmitoylase)
- RASAL1 (RAS protein activator like 1)
- TRDMT1 (tRNA aspartic acid methyltransferase 1)
- ALG12 (ALG12 alpha-1,6-mannosyltransferase)
- GK3 (glycerol kinase 3)
- KLHL28 (kelch like family member 28)
- PLPPR1 (phospholipid phosphatase related 1)
- C1QTNF3 (C1q and TNF related 3)
- PRPH (peripherin)
- PITX1 (paired like homeodomain 1)
- MYO1E (myosin IE)
- BMP4 (bone morphogenetic protein 4)
- PCDHB13 (protocadherin beta 13)
- SP1 (Sp1 transcription factor)
- ZFHX4 (zinc finger homeobox 4)
- ZNF428 (zinc finger protein 428)
- SERPINA5 (serpin family A member 5)
- CLCN6 (Cl-/H+ antiporter 6)
- SLC44A1 (solute carrier family 44 member 1)
- CLDN15 (claudin 15)
- LZTS3 (leucine zipper tumor suppressor family member 3)
- ELOVL4 (ELOVL fatty acid elongase 4)
- CYP27B1 (cytochrome P450 family 27 subfamily B member 1)
- SEMA4A (semaphorin 4A)
- LINC00597 (long independently transcribed non-coding RNA 597)
